Gene set: CPC014 HA1E 6H-BRD-A68739437-10.0
Species: Homo sapiens
Database: Enrichr library LINCS L1000 Chem Pert
Set type: genes differentially expressed after treatment with a drug or compound
Resource: https://clue.io/

Up-regulated or higher (29):
- ABCC3 (ATP binding cassette subfamily C member 3)
- AMPD1 (adenosine monophosphate deaminase 1)
- AMPD2 (adenosine monophosphate deaminase 2)
- ATXN10 (ataxin 10)
- CDC14A (cell division cycle 14A)
- CIZ1 (CDKN1A interacting zinc finger protein 1)
- CLTA (clathrin light chain A)
- CORO1A (coronin 1A)
- CPNE6 (copine 6)
- CR2 (complement C3d receptor 2)
- DNAJC6 (DnaJ heat shock protein family (Hsp40) member C6)
- DRD1 (dopamine receptor D1)
- DSG2 (desmoglein 2)
- DUOX2 (dual oxidase 2)
- EDA (ectodysplasin A)
- FSTL3 (follistatin like 3)
- GRM8 (glutamate metabotropic receptor 8)
- LAGE3 (L antigen family member 3)
- LHCGR (luteinizing hormone/choriogonadotropin receptor)
- MYDGF (myeloid derived growth factor)
- NAXD (NAD(P)HX dehydratase)
- NOTCH1 (notch receptor 1)
- NR3C1 (nuclear receptor subfamily 3 group C member 1)
- PKLR (pyruvate kinase L/R)
- PTGDR (prostaglandin D2 receptor)
- PTMA (prothymosin alpha)
- QTGAL (queuosine-tRNA galactosyltransferase)
- SMYD3 (SET and MYND domain containing 3)
- TBP (TATA-box binding protein)

Down-regulated or lower (65):
- BAZ2A (bromodomain adjacent to zinc finger domain 2A)
- FGFR3 (fibroblast growth factor receptor 3)
- ELAVL2 (ELAV like RNA binding protein 2)
- BID (BH3 interacting domain death agonist)
- BLOC1S1 (biogenesis of lysosomal organelles complex 1 subunit 1)
- MACF1 (microtubule actin crosslinking factor 1)
- BBX (BBX high mobility group box domain containing)
- DPF2 (double PHD fingers 2)
- AMIGO2 (adhesion molecule with Ig like domain 2)
- RBM6 (RNA binding motif protein 6)
- AKAP1 (A-kinase anchoring protein 1)
- ZNHIT2 (zinc finger HIT-type containing 2)
- TNK2 (tyrosine kinase non receptor 2)
- PIP4K2A (phosphatidylinositol-5-phosphate 4-kinase type 2 alpha)
- AQP1 (aquaporin 1 (Colton blood group))
- BCL10 (BCL10 immune signaling adaptor)
- CLEC7A (C-type lectin domain containing 7A)
- MTCL1 (microtubule crosslinking factor 1)
- IL16 (interleukin 16)
- PDE4DIP (phosphodiesterase 4D interacting protein)
- ZNF783 (zinc finger protein 783)
- B4GALT4 (beta-1,4-galactosyltransferase 4)
- CD164 (CD164 molecule)
- REX1BD (required for excision 1-B domain containing)
- LINC01565 (long independently transcribed non-coding RNA 1565)
- BCKDK (branched chain keto acid dehydrogenase kinase)
- SH3BP5 (SH3 domain binding protein 5)
- EIF5A (eukaryotic translation initiation factor 5A)
- HESX1 (HESX homeobox 1)
- ENC1 (ectodermal-neural cortex 1)
- ZNF79 (zinc finger protein 79)
- ORAI2 (ORAI calcium release-activated calcium modulator 2)
- HTR5A (5-hydroxytryptamine receptor 5A)
- ARHGAP15 (Rho GTPase activating protein 15)
- NIPSNAP1 (nipsnap homolog 1)
- OCEL1 (occludin/ELL domain containing 1)
- PPP2R5D (protein phosphatase 2 regulatory subunit B'delta)
- CALY (calcyon neuron specific vesicular protein)
- ITGA2B (integrin subunit alpha 2b)
- FAM153A (family with sequence similarity 153 member A)
- FAM149B1 (family with sequence similarity 149 member B1)
- ARHGAP25 (Rho GTPase activating protein 25)
- MLLT11 (MLLT11 transcription factor 7 cofactor)
- GOLPH3 (golgi phosphoprotein 3)
- EHD1 (EH domain containing 1)
- CCDC15 (coiled-coil domain containing 15)
- KIF1B (kinesin family member 1B)
- ADCK2 (aarF domain containing kinase 2)
- VAT1 (vesicle amine transport 1)
- HLA-DRA (major histocompatibility complex, class II, DR alpha)
- RAB11FIP2 (RAB11 family interacting protein 2)
- DHX29 (DExH-box helicase 29)
- CCDC40 (coiled-coil domain 40 molecular ruler complex subunit)
- VPS26C (VPS26 endosomal protein sorting factor C)
- ACSBG1 (acyl-CoA synthetase bubblegum family member 1)
- HGF (hepatocyte growth factor)
- ACAA2 (acetyl-CoA acyltransferase 2)
- ARL4A (ARF like GTPase 4A)
- ZNHIT6 (zinc finger HIT-type containing 6)
- EIF4E2 (eukaryotic translation initiation factor 4E family member 2)
- KEAP1 (kelch like ECH associated protein 1)
- SGCB (sarcoglycan beta)
- CCL18 (C-C motif chemokine ligand 18)
- ATF4 (activating transcription factor 4)
- FAM234B (family with sequence similarity 234 member B)
